Experiment: HOXA11 SIRNA T47D HUMAN GSE79586 RNASEQ DOWN
Species: Homo sapiens
Database: ChEA3 benchmark signatures
Content: genes that go down after a single transcription factor is knocked out, knocked down or overexpressed (GEO study)

Genes (58):
AGO2 AGR2 ARCN1 ARF1 ARF3 ARL6IP1 CA12 CFB CLDN4 COPG1 COXFA4 EFHD1 ENSA EPRS1 FKBP5 FUS GNB4 HSPA1A HSPA8 IDI1 IGFBP5 IQGAP1 MAL2 MAPRE1 MLEC
MT-ATP6 MT-CO3 NHSL3 NOLC1 OAS3 OLFML3 P4HB PEBP1 PIP POGLUT3 PRLR PRRC2A PTGER3 REEP5 RHOA SATB1 SEMA3C SERPINA6 SLC31A1 SLC39A1 SMARCE1 SNX6 TACC1 TAGLN2 TFRC
TMBIM6 TRPS1 TTC3 TUBB2A TUBG1 UBE2N WASF2 YAP1
